Organism: Homo sapiens
Source: BioGRID ORCS
Library: Avana (CRISPRn, knockout, Cas9)
Format: Pool, negative selection
Genes scored: 17670
Analysis: CERES
Hit criterion: Score.2 (FDR) < 0.05
Study: Meyers RM (2017), PMID 29083409

Hits (1852):
RAN, RPL37, PSMD7, POLR2L, GINS2, EEF2, VPS25, PSMB6, SNRPD1, NCAPG, RPS6, KIF11, SNRNP200, ANKLE2, RRM2, SRSF2, PSMB3, YRDC, COPB1, UTP4, PCNA, DYNLRB1, RPL12, POLR2J, ETF1,
PSMA1, RPS20, SNRPB, RPL23, PMPCB, RUVBL1, ESPL1, CHAF1B, SARS1, RPL27, CDC123, TBC1D3C, PRPF8, RPS13, PSMA3, WEE1, CDCA8, PAFAH1B1, SS18L2, MMS22L, WDR43, SPC24, RPS11, CDK1, CDC45,
RPL4, SBDS, TXNL4A, MIS18A, TOP2A, PSMB5, LSM2, AIRIM, DTYMK, SMU1, NEDD1, POLR1C, SNRPA1, PFDN2, NIP7, SNRPF, RPA1, ATP6V0C, RPL11, YARS2, TRMT112, POLR3A, MARS2, DBR1, ATP1A1,
CCT3, ATP6V1B2, PHF5A, BIRC5, POLR2I, BUB3, PRPF19, RRM1, RPAIN, AARS1, CDK7, PSMD14, RPS17, DONSON, CDK4, KPNB1, LTO1, CHD4, CLTC, HNRNPK, FAU, FARSB, DDB1, CHEK1, INTS9,
RNGTT, DHX37, PSMA6, COPG1, PELP1, XAB2, MED30, YARS1, CCT4, BUD31, IMP3, RACK1, INTS11, SRSF7, NDC80, EIF4A1, SF3B3, USP5, SF3B5, POLR2A, SF3A1, KARS1, MASTL, UTP15, CCND1,
RBM8A, OSGEP, DUT, PPWD1, POLR2E, CPSF4, PDRG1, PRELID1, CDC20, COPS6, EIF2S1, RPS16, PRPF31, LONP1, CDC5L, EIF3B, SOD1, AURKB, RPL18, CDC16, POLR2C, RFC2, CDAN1, TRRAP, SRSF3,
RPL19, TBC1D3H, SNRPD2, TAMM41, MRPL33, RPL9, RPLP2, POLD3, FBL, RPS9, HSPE1, CENPW, CHMP6, SF1, RNPC3, HSPA9, MED11, U2AF2, RPLP0, RPL14, CYC1, PLK1, DHX33, RUVBL2, THAP1,
SF3A2, EIF3G, SMC2, LYRM4, SAE1, POP5, RPL10A, SCAP, HAUS1, NOP16, PSMD6, DNAJC17, SF3B1, DDX49, CSNK2B, SEM1, TCP1, DHX15, HAUS5, POLR3K, POLR3H, POLR2B, UBTF, PRPF38A, GPN3,
ATP6V1F, HDAC3, CPSF1, TSR1, PSMG4, EIF3A, NSF, MAK16, NIFK, ANAPC11, POLR2D, TARS1, TUBB, TAF1C, RPL27A, NCBP2, SUPT5H, TRNT1, SUPT6H, RBM22, WDR18, PUF60, MYC, PSMB4, TUBGCP2,
PSMA5, ATP6V1A, NDUFS5, NAA50, GPN2, ADSL, TPX2, CENPK, DPAGT1, ATP2A2, RPP21, SAP30BP, SPC25, TTC27, TANGO6, GEMIN5, GINS1, BRF2, CENATAC, ARL2, PRPF38B, TBCB, POLE, CYCS, TRAPPC1,
CNOT3, EIF1AD, RCC1, UBE2M, RFC3, SNAPC3, SRBD1, PMPCA, MRPS23, U2AF1, RPL24, RPS15A, WBP11, DDX56, MED8, WDR55, TUBG1, POLR1A, ZMAT2, CKAP5, ATP6V0B, RPL31, EFTUD2, SFPQ, LSM7,
CDC27, PSMA7, VHL, PSMA2, PRMT5, RSL1D1, YKT6, NCBP1, RPL32, CRCP, PPP2R1A, MDN1, TRIAP1, XRCC6, CNIH4, NUP43, TAF6, UTP20, RPL7A, CTNNBL1, SF3B4, CTCF, DHDDS, LRR1, SEC13,
UBR4, VCP, RPS29, DDX55, SNRPE, DTL, ALG2, RPL18A, XPO1, PPP2CA, SUPV3L1, GSPT1, MRPL21, HAUS6, HINFP, CHAF1A, SOD2, SNAPC1, ZPR1, WDR82, NUDT21, TIMELESS, SNRNP25, RABGGTA, SNRNP27,
COPB2, MCM7, CDT1, GRPEL1, CIAO3, FOXD4, CCT2, TRAPPC3, CHMP2A, GUK1, LUC7L3, URB1, RPS28, IARS1, PPP1R8, NEDD8, ELOB, NFS1, CARS1, ORC6, GARS1, ECD, HARS2, SDE2, CWC22,
METTL16, RACGAP1, RBM25, RPL17, MRPS11, FOXA1, TYMS, LETM1, LSM8, HSPA5, NOL10, PCID2, COPS5, EIF3I, RPL7, DHX8, ANAPC4, UBL5, CLNS1A, GPN1, EIF3F, H2BC11, MRPL57, RPS8, PET117,
SNAPC5, RAD9A, NOP2, IARS2, KIF23, ARMC7, CAPZB, EIF4A3, USP36, TIMM10, BUD23, GRB2, ECT2, PRIM1, PCBP2, ELP5, PSMA4, ZNHIT2, THOC1, SSU72, EIF3CL, SON, RPS19, MCM5, GTF2B,
CENPN, SNRPC, PSMB2, CCNA2, WDR74, MCM2, NOP58, RPL3, IK, ST20-MTHFS, RABGGTB, CDC23, ZBTB11, WDR77, SMC4, POLR1F, SPOUT1, MARS1, INTS3, RRP12, EXOSC6, RPS3, DDX41, TXN, EIF3E,
SNU13, AFG2B, IMP4, MTOR, ARIH1, NMD3, NACA, DYNC1H1, ERBB2, NOP56, SF3A3, SNAPC2, THOC3, NMNAT1, NUP205, EARS2, COASY, KANSL3, TNPO3, NDUFA8, EXOSC4, PRPF6, NARS1, EIF2B3, TRAPPC8,
SLC39A7, WDR73, KRR1, GMPS, PAK1IP1, SLU7, MTBP, CFAP298, NOC3L, NUP160, PRPF4, SMARCE1, PDCD11, CIAO1, CDC6, DNM2, MRPL12, NUP93, LARS2, POLR3B, TUT1, NUS1, FNTB, WDR75, RPS25,
CDC7, AHCY, EIF5, ATP5F1B, IPO7, MRPL49, POTEG, SAP18, ATP5ME, RCL1, PSMC3, RPN1, BORA, CDC37, NCAPD2, COX7C, UQCRFS1, NUP88, SEC61A1, DAD1, COQ4, BRD4, DDX54, TOMM22, RPL8,
SDHB, EIF6, NOB1, TINF2, NMT1, UMPS, IPO13, WDR5, NHLRC2, INTS1, PGD, RAE1, TUBGCP3, PCF11, RPA3, JAZF1, WARS1, SYF2, COPS8, OIP5, SNRNP35, INCENP, RBM39, DDX47, SF3B2,
MVD, ACTL6A, GTPBP4, NOL9, DHPS, RSL24D1, EXOSC8, DDX10, RPAP1, MVK, ROMO1, KCMF1, URI1, RARS2, MED1, LRPPRC, BUB1B, NAMPT, RMP64, MRPL10, NUP133, PPP1R12A, COA7, ANAPC2, NDUFA11,
ALG11, PSMD2, MRPS21, POLD1, RPL15, BYSL, NELFB, CIAO2B, PSMG1, NUP85, SEC61G, PWP2, YJU2, ARCN1, RPS14, PRPF40A, DCTN6, SBNO1, RNMT, PSMC5, HIRA, EIF3M, MTREX, BANF1, GLRX5,
RPP40, KEAP1, ATP5F1D, EP300, TONSL, TMED7, MRPL18, CCT5, DPH3, MED17, RPL23A, MRPS6, POLR1H, STRAP, PAM16, CLP1, DDX42, EFL1, ELP1, HEATR1, NDUFAF3, COPA, SART3, CPSF3, CEP43,
NPLOC4, TARS2, PSMD3, SMC3, RPL5, MRPL41, RPS24, PSMC2, SKIC8, PSMG3, SNW1, MCM6, PYROXD1, SETD1A, RAD21, MTPAP, MRPL15, KMT2D, RPS27A, MAD2L2, RPL35, NXF1, PSMD4, MRPL17, POLR2K,
AURKA, ZNF830, MCM4, DYNC1I2, H3C15, SNRPB2, THOC7, PABPN1, MCM3, PFN1, PSMD1, SNRNP70, NCAPD3, PDCD2, NDUFB6, SRSF1, RPP30, NDUFAB1, CENPA, EIF2B2, TUBGCP5, QARS1, ERH, ISY1, PFDN6,
AP2S1, RBM48, FGFR4, MRTO4, HARS1, SLC7A6OS, RPA2, FARS2, PPAT, EBNA1BP2, ATP5MF, PGS1, DCTN5, HNRNPC, BRIX1, MRPL16, NCAPG2, GATA3, MYBL2, SMN2, DHODH, HAUS3, TOP3A, RRS1, TRAPPC4,
EIF3D, NHP2, RPS12, BRAT1, MRPL53, ZNF559, ATIC, RMI1, TFRC, RPL6, TSPYL5, CHCHD1, ELAC2, MRPS24, NUTF2, AQR, CRNKL1, NDUFB4, POLR2G, KRABD5, RPS3A, EP400, WNK1, IPO11, CDK9,
HNRNPM, MRPS5, PTAR1, TAF8, RBBP4, H2BC13, NOC4L, HMGN2, PHB2, RPS23, SEH1L, ATP6V1G1, RPL26, MRPS22, TFDP1, UTP3, CDIPT, LSG1, GTF2E1, COX10, UROD, COX5B, MSTO1, THOC5, GTF2A2,
OR4F4, KTI12, ZC3H18, WDR12, ISCU, MRPL39, RGPD6, CEP131, GPS1, NDUFC2, NDE1, PMF1, HSPD1, SPDEF, MEPCE, POLE2, WDR7, NOL6, PTPN23, ACO2, NDUFS1, POLR2H, AFG2A, NAPA, SART1,
OR4F21, MRPL43, ALDOA, TOMM40, SRP14, RPL13, POLR3F, PLK4, TRAPPC11, DARS1, SYS1, MRPS16, H2BC4, VPS41, LIAS, MRPL32, CHORDC1, DDX24, IPO9, CCNH, CSE1L, HMGCS1, YPEL5, ILF3, NDUFA2,
PPARGC1B, RBBP6, RBM28, INTS5, SYMPK, RBM14, KIN, MRPL4, ZNF207, EXOSC2, SNIP1, GGPS1, ABCF1, XRN2, CCT6A, VIRMA, CHERP, ELP3, CUL1, ELL, FXN, SIN3A, CPSF2, PAXBP1, TCOF1,
RRN3, SNRPG, RPE, PDCD6, PSMC1, RNPS1, GNL2, GNL3, MMS19, DIS3, AARS2, UBA2, NOP14, TERF2, CDK2, QRSL1, RIC1, MYBBP1A, COPS3, MRPL35, KRI1, HAMP, PFAS, SNF8, RIOK2,
NDUFAF8, NDUFB8, ARGLU1, ANKRD20A2P, GRSF1, BANP, CMPK1, VPS4B, WDR70, NSMCE1, UFD1, MRPL38, SCD, BCLAF1, POLR1B, SSRP1, RPS18, FAM25G, SGF29, KRTAP5-7, DMAP1, MRPL14, ILF2, FBXO5, NOP9,
FECH, MRPS34, VMA22, SLC25A3, PHB1, CACTIN, DDX11, ZMAT5, SNAPC4, PPP4C, TAF5, BOP1, PPP1R2, EIF5A, TTI2, MED22, PSMD13, CTDP1, ABCE1, MAT2A, COG3, SCO1, NVL, ATP5F1C, RAD51,
DHFR, TFAM, PRELID3B, RBM19, WDR3, SRFBP1, PRMT1, SDHAF1, IDH3A, BMS1, GBF1, NDUFB10, TGS1, PPP1R10, TMED8, NAE1, HNRNPH1, ATP5F1E, COQ2, DNAAF10, GTF3A, RFK, NDUFAF7, NRDE2, DLD,
RREB1, XPO5, EIF3H, EEF2KMT, PCBP1, RPS2, SMARCB1, RPL37A, PRC1, SRP72, MRPL46, TICRR, EEF1B2, RFT1, HYOU1, TEX10, FAM86B1, RAB6A, CCT8, ERBB3, RIOK1, MED6, TBCC, MCM3AP, UFM1,
PDCD6IP, VARS1, PAF1, RPIA, RNF20, ATF4, RFC5, PARS2, SPATA31A6, PNPT1, GOLGA6A, PSMD11, COPZ1, TARDBP, CPSF6, DDX23, TXNRD1, RPL36, SMG1, SRP54, COX17, NAT10, TMED2, SDHD, NSA2,
MRPL2, H2AZ1, NLE1, TUBA1C, VARS2, RPTOR, SACM1L, 729574, NDUFA10, NELFA, SMNDC1, SENP6, GINS3, UPF1, RBMXL1, CEBPZ, UBC, CSTF3, ACTR1A, POLR1E, IFITM3, STX5, MRPS18B, SDHC, NFYB,
ISCA2, CDC40, GOSR2, FIP1L1, PLRG1, LSM6, POLR3E, NOL8, PIK3CA, RBAK-RBAKDN, TBCA, CARS2, ZC3H8, SLC25A26, CHCHD4, PKMYT1, PC, NOP10, KAT8, SNRNP40, COX4I1, ELP6, NUP62, RBBP8, ICE1,
EXOSC5, FDXR, MED18, GEMIN6, GEMIN4, PELO, CENPT, PPAN, NUDC, PWP1, EIF4E, COX11, TAF7, SRRT, RRP7A, PI4KA, RPS5, NBEAL1, AP2M1, MIS18BP1, BCS1L, MRPS12, TRAPPC5, ANAPC15, NDUFA6,
MRPL50, DR1, COXFA4, NUP155, CENPH, GTF2F2, DDX51, CSTF1, SASS6, NDUFS2, SHQ1, SMC5, INTS4, PRPF3, TRPM7, PHAX, RPLP1, NRF1, AK6, RRP1, IFITM2, ZNG1B, EEF1A1, TSG101, COX5A,
RANGAP1, UBE2I, TKT, MED26, FGF10, RPAP2, PDAP1, LRRC37A3, LIPT1, MKNK1, H2BC14, SDHA, NDUFS8, GJA3, NOTCH2NLA, TRIT1, BRCA1, NUCB1, EIF4G1, TUBB8, PREB, RBM33, METTL3, POLR3C, GALP,
METTL14, NBPF3, SMG6, NDUFB2, MBTPS1, ARRB1, MRPL55, MRPL34, RPL17-C18orf32, FCF1, UQCR10, VPS28, CHMP7, SPDL1, RBM17, NFYC, NUMA1, ALG1, FMC1-LUC7L2, GFER, ALG14, PLA2G10, ESF1, PPIE, MRPL28,
RPUSD4, BARD1, CAD, TXNL4B, FEN1, HSPE1-MOB4, ACTR8, NUCLEOLIN, CHMP1A, OR2T3, COPS4, ZNF254, WDR48, RBBP5, HNRNPU, MRPS10, GAPDH, PPP6C, PPP1R11, SRSF11, LEMD2, EIF4G2, PTPMT1, PTCD3, GINS4,
EPN3, NDUFB9, PSMC6, RTCB, VPS13D, EWSR1, POLR2F, ZBTB7B, PABPC1, SKA3, PITRM1, LINC03124, MRPS14, PYM1, RPAP3, SRRM1, TIMM13, SNRPD3, OR1J1, INS, PSMG2, CCDC174, MRPL51, NDUFAF4, INTS10,
ATR, OR5K2, HAUS8, H2AC12, EXOC3, SMG5, DDX18, CCDC59, CTR9, CEP192, HJURP, UPF2, SPCS3, RPP14, KLF7, MRPS26, PIK3C3, MRPL20, OGDH, RPSA, RPUSD3, TMA16, KIFC2, CTPS1, USP17L5,
TTC1, ZBTB35, ANAPC5, UQCRC1, POGZ, MPHOSPH10, RAD51D, MRPL27, PPIL4, NDUFB7, NDUFC1, COA6, IREB2, MST1, MZT1, LCE1C, STIL, RNF14, PPIA, TIMMDC1, RCC1L, NUBP1, PRDM10, NDUFV2, TICAM2,
MOG, TRAIP, UQCRH, PTPA, ACTR6, PKM, TBCD, NUP98, EXOSC10, WDR24, PRORP, MLST8, CWC27, OR2M3, FASTKD5, ATP5PB, DHX16, MRM2, IMPDH2, MED9, MAD2L1, SGO1, TPP2, TELO2, TSFM,
PSME1, AHCTF1, NOP53, NOL12, ANAPC1, PSTK, HNRNPL, EIF2B1, TWNK, PSD4, MED28, FPGS, PDHB, TRPS1, DENR, GCN1, GFM1, GRHL2, POLG, SDC1, ORC1, NUDT4, POP7, U2SURP, ZNF492,
TUBGCP4, BRF1, CRLS1, CCAR1, RPF2, ETFB, IPPK, SPCS2, NAA15, SCFD1, NARS2, UTP23, CCDC86, MRPL45, RRP15, GGTLC2, KANSL2, COX6C, NAA35, AFG3L2, MRPS25, TPR, UQCRC2, AASDHPPT, CDK11A,
XRCC3, HAUS4, MRPL19, ACTR2, FOXRED1, ACAD9, FDX1, NUF2, PLEC, EEF1G, NDUFB3, ZNF317, SEPHS1, CFD, KLC2, HYPK, MTG2, POLD2, MRPL3, UBA3, MRPS35, YJU2B, LSM3, UBA5, H2BC6,
ERCC2, H2AC20, HGS, ANAPC13, COQ7, MTERF4, UTP18, XRCC5, MRPL23, LARS1, AGAP6, ST20, NOL7, GMPPB, MTRF1L, ZNHIT6, MAGOH, TMEM258, GRWD1, PRKRIP1, TOPBP1, COX15, POLR3D, ABHD11, SARS2,
SLC31A1, GOLGA6L10, TSEN2, GOLGA6L1, MED21, MRPL36, TTI1, INTS7, MIS12, STRN, DOHH, INTS14, GTF2A1, GART, CIT, PLEKHN1, ZCRB1, METTL17, TNNT2, INTS13, KDM2A, LCN6, HLA-C, ZNF442, NUDCD3,
POLRMT, EIF4B, LIMD2, OR2A1, PPCDC, NSUN4, NOM1, NDUFA5, CPOX, MRPS18C, MRPL48, NUP214, IBA57, GAK, ZWINT, TIMM44, DCTN3, FARSA, NPIPA1, AQP7, SRP19, PPIL1, BUB1, PTCD1, DCTN2,
NKAPD1, ZNG1C, EIF2B4, PAICS, SF3B6, HECTD1, IFT70A, EXOSC7, COX19, COX18, POLA2, MRPS2, NDUFS3, TBL3, VPS18, SRCAP, TACC3, NT5C, EPRS1, MRPS27, MYO1H, DNAJA3, DDX20, NDOR1, ATL2,
RPF1, USH1G, MRM3, TOP1, SKP2, TFB2M, NDUFAF1, MRPS18A, PPP1R15B, GATC, ABCG1, CWF19L2, H2AC4, PLEKHG3, RAD17, ZFP90, KDSR, CHLSN, RAB35, PPM1E, CUL2, OR1D2, HSPA14, WDR1, GTF3C6,
MNAT1, UQCRQ, CFDP1, NPAT, MTG1, DDX6, CS, DNAJC8, MED4, CRAMP1, WDR46, CNOT1, QRICH1, LSM4, CHKA, MRPL9, ASB4, SNUPN, MCMBP, SUPT4H1, PSMB1, USPL1, MFAP1, TADA3, KIFBP,
KRT10, SLC25A11, ANLN, MRPS9, UQCRB, ANGEL1, SURF6, UBE2N, SURF1, SUPT16H, TBC1D3B, COG4, KANSL1, TTF2, TTK, NOPCHAP1, OTOP2, EXOC8, DNAJC11, INTS15, RPS7, TRPV3, GYS1, TIPIN, NCAPH,
UBAP1, NAA25, PPP1CA, NSMCE3, KIF18A, H3-3A, GTF2H4, NAA20, OR8D1, STX18, GNG13, TERF1, FBLIM1, REXO2, RPS15, UBA52, DLG1, TOMM20, TRA2B, ORC5, GTF2E2, CSH2, MRPS31, ZNF468, ZNF763,
DDOST, LAMTOR4, MIPEP, WBP1L, NOLC1, RPL28, STX4, UXS1, PES1, LPA, OR6F1, RBM42, RCOR1, ZNF676, H3C13, GTF3C2, ABCB10, TAF10, PPY, ZNF574, ZFP69B, CR1L, PTPN11, NCAPH2, PABIR1,
DEK, NRBP1, RNF4, SRSF6, ADAT2, ANKRD49, DHX36, CDC26, MRPL47, OSTC, ALG1L1P, GLE1, MRPL13, LCN10, DNAJC9, EMC7, DDX28, TBP, EIF5B, GSDMA, DDX27, CNN2, RAB11A, UTP11, TAF6L,
NOS1AP, KCTD2, REV3L, FAAP20, POU5F1B, WDR25, SLC25A28, TMEM184A, MRPL40, RBM4, CHMP5, RPN2, TP53RK, IRX3, SLC3A2, TTC4, PFDN1, MRPL37, ZNF382, OR1E2, LTV1, PSMC4, ISG20L2, OR7D4, TUBGCP6,
CAMLG, CCNB1, NPB, MYADM, NUP54, TSEN54, GTF2H1, BAP1, EMC3, PPP1R7, HMBS, FRG2, GAR1, YBX1, MICOS10, C1QBP, GNB1L, ZCCHC9, MINDY2, PNO1, COX6B1, OR51E1, COA3, MAU2, MALSU1,
VMA12, OLFML3, USP8, DUSP28, MYH9, PSMD8, CACNB3, CFAP20, TAF1B, ATMIN, TEPSIN, SRPRB, URB2, SLC16A5, ATP6V1E1, RAD52, MUC20, STAT5A, H2BC17, ZNF14, OR4F16, TAF5L, CNOT9, UBE2L3, SSBP1,
YAE1, RTN4IP1, RBX1, EXOC4, RUMY2, TOE1, FDPS, HMGCR, DRAP1, LRRC37B, ZNF236, PEF1, CMTR1, KCNC3, GEMIN7, ATRIP, RHOQ, ATP6V1H, DYNLL1, VPS33A, ARID3A, CIAPIN1, OTOP1, KRT8, NUBP2,
CBX1, RTTN, ELP2, KIF14, GTF3C1, WSCD2, PRRC2A, RPL7L1, MRPL24, PPP2R3C, COPS2, DDX59, SRP68, EIF1, MRPS30, DHX9, LCN8, H2BC26, BDP1, MOCS3, NAF1, RTF1, CASZ1, EXOSC3, LYPD2,
GTF2H2C, ZFTRAF1, OR7A10, RINT1, EIF2B5, YEATS4, TIMM22, SYT1, SPRTN, H2AC6, KIF18B, NUP107, FAF2, MED10, OR2T33, ZNF692, RICTOR, DRG1, RSRC2, WDHD1, SRPRA, CDYL, ZNF816-ZNF321P, SAP130, ATP5MG,
EXOSC9, H2AC13, NBPF11, UNC50, SPDYE2, BTBD17, PPRC1, WDR26, CDC42SE1, H2BC15, SLC25A22, ESS2, TRMT5, DNM1L, RNF123, KRTAP10-9, CSDE1, SLC39A5, MRPL54, EMC1, NDUFS7, VEZT, ZBTB7A, CHRND, RPL36AL,
RANBP2, CYP2A13, SAA1, CDK13, UNC45A, CENPC, LIN9, BCL2L1, TMEM240, KRT18, HSCB, GMNN, PSMD9, RRAD, BCAS2, COG1, AKIRIN2, LAMTOR2, UBE2H, TLN1, MRPL44, ZNF407, TPI1, PDE12, PNKP,
OGFR, HGF, RPL34, COPE, SUMO2, FBXW11, OR2T29, PYURF, USP17L12, NBAS, TUSC3, H2AX, YTHDC1, SECISBP2L, POLG2, RNASEK, MDH2, ZNF511, RPL41, PIGH, MRGBP, CHMP3, CLASRP, COIL, RTRAF,
H2BC10, MTRNR2L8, HS6ST1, EED, CINP, SEC16A, PDHX, RHPN1, H2AC8, ARGFX, RPS27, ITGB7, SAA2, KCTD10, TAF2, NFKBIE, NOC2L, LSM11, TAF1D, KRTAP4-2, MRPL1, CRYGB, EGLN2, SDHAF2, RILPL2,
ATP5PO, KLHDC8A, H2AC18, FIS1, GET1, BUD13, OR2T5, NDUFAF6, MYB, RHBDL1, DPY19L2, PABPN1L, UBXN4, NDUFA9, C17orf58, ARRDC1, CLSPN, USP7, RPL38, DPH1, DDX19A, ACHE, NOXA1, THOC6, TOR2A,
OR11H1, UBQLN4, HUS1, SFSWAP, PI4KB, TEX2, HSF1, PNN, PCGF1, ICMT, BTBD9, GTPBP10, PSMD12, SPTLC1, SLC38A12, ACTB, GCSH, MED20, NPIPA5, COQ5, NDUFB5, HNRNPR, STRIP1, KAT5, MRPS28,
CEP97, PRAMEF5

Screen: Cell-essential genes in MDA-MB-453
To identify gene hits at an FDR < 0.05, ORCS estimated FDRs for the CERES Avana dataset using customized gold-standard positive and negative sets of genes. The custom positive set included genes essential in at least 90% of cell lines in both the CERES Avana dataset (PMID:29083409) and the 10 lines included in Bertomeu et al. (PMID:29038160). The custom negative set included genes essential in zero cell lines from one of the two datasets and in <=10% of the other dataset.
Cells: MDA-MB-453 (Mammary Gland Tumor Cell Line)
Setup: Timecourse, 21 Days
Phenotype: cell proliferation
